Silenced gene: C15orf62
Species: Homo sapiens
Database: CM4AI KOLF21J CRISPRi Gene Perturbation Atlas, Harmonizome

Up-regulated genes (236):
AADAT, ABCC11, ABCG5, ABHD12B, ACOX2, AGAP2, AGXT2, AKR1B15, ALOX15B, ANGPTL8, ANKRD30B, ANKS4B, APOBEC1, APOC4, ARL13A, ARR3, ASMT, AVPR1B, AWAT1, BCL7C, BPIFC, BSND, C11orf96, C17orf113, C1orf146,
C1QL2, C2CD4D, C2CD5, C8orf74, C9orf152, CACNA1S, CATSPERQ, CCDC86, CCR6, CD27, CD99, CDT1, CFAP298, CHTF8, CIAO1, CIDEA, CLCNKA, CLEC20A, CLIC3, CLNK, COL16A1, COL19A1, CPA2, CRYZL1, CSF1R,
CSPG5, CTXN2, CXCL1, CYGB, CYP4B1, DEFB108B, DLL4, DNAAF6, DNAH1, EIF1, EIF3F, EIF4E1B, ELL, ELOVL6, EN1, EN2, EPHB1, EPX, EQTN, ETFBKMT, FBXO43, FCER1G, FGF20, FMN2, FOSB,
FRMPD2, GAD2, GASK1B, GDF7, GFI1, GIT2, GOLGA8R, GOLGA8T, GPC3, GPR85, GRM7, GUCY1A1, GUCY2F, H2AC4, HK3, HNRNPM, HPX, HSPB7, HTR3E, IL22RA2, IL2RA, ILF3, INHBE, IRF8, IRGM,
IRX5, ITGA8, ITPKA, KCNE4, KCNT1, KLHL1, KRTAP4-9, LAIR1, LBX2, LEF1, LEMD1, LEP, LGALS7B, LILRB3, LOC124902436, LPO, LRCH3, LRRC74A, LTB4R2, LYPD5, MAML1, MAP2K6, MGAT4C, MIMS2, MINK1,
MLN, MNX1, MR1, MRFAP1, MRLN, MUSTN1, MYO1A, MYO1G, NAB2, NPC1L1, NPFF, NR1H4, NUP188, NUP35, NXPE1, NXT2, OCSTAMP, OR10A6, OR1R1, OR56B2, OTOF, PCDHAC2, PDIA2, PDRG1, PELO,
PGR, PHGR1, PHKA2, PI4K2A, PMP2, PPP1R14D, PPP1R3G, PRDM12, PRELP, PSORS1C2, PVRIG, RBPJ, REELD1, RFWD3, RNF167, ROPN1B, RP1, RPL36AL, RPL37, RSAD2, RSPO3, RUNX3, SBSN, SEC61A2, SELENOK,
SIM1, SIM2, SLC10A6, SLC22A8, SLC26A1, SLC35G5, SLC35G6, SLC36A2, SLC37A3, SLC46A2, SMCO3, SMIM1, SOST, SPACA5, SPAG4, SPATA31H1, SPMIP1, SPNS3, SPRR1B, SRSF8, SSTR3, TBC1D28, TCAP, TCIM, TCP10L,
TDRD7, TECRL, TFAM, TG, TGM1, TGM5, TGM7, TH, THTPA, TMEM132D, TMEM176B, TMEM31, TMEM64, TMIGD2, TNIP3, TNK1, TOR3A, TPPP2, TPRX2, TREML4, TRIM77, TRIP12, TRPV6, TSHB, TTC16,
TTLL8, UBR2, UBXN2A, UNC93A, UPK2, URGCP, VIT, VSX2, WDFY4, WDR90, YIPF1
